KIF20A
Homo sapiens, Harmonizome dataset CM4AI KOLF21J CRISPRi Gene Perturbation Atlas

kinesin family member 20A.  (NCBI Entrez Gene Database, 10112)

Set type: gene perturbation
Association: gene-gene perturbation associations by differential expression of gene A following perturbation of gene B
Measurement: gene expression by RNA-seq

Increased expression (257):
TACR2, ELFN2, UNC93A, LGSN, MRLN, ZNF703, CXCR4, ASB2, F5, GSTM2, DUSP10, TRPM3, LANCL3, PKD1L1, CLNK, PRH2, SIX1, STKLD1, NT5E, ADAMTS5, NBPF8, ATOH8, TDRD1, TEX53, SLC6A7,
ARHGEF1, TSSK6, KLHL34, OR8A1, INHBB, XPNPEP2, RASL10A, ABCC3, IL4I1, NHLRC4, HRH1, TMPRSS11A, LILRA4, PDE6A, CYP11B2, P2RY8, PRICKLE4, ZNF230, POSTN, ADAMTSL2, GADL1, DRP2, C2orf80, FSCN2, C1orf21,
RGPD3, ACVRL1, SPINT3, ASPA, GABRA1, MYBPC1, PDZD9, PAX2, OSR2, OR2AG2, ZNF560, ARHGAP30, DMRTC1B, ASB12, MT1HL1, SPDYE11, COXFA4L2, TOMT, SPATS1, MCHR1, AVPR1B, TRPC7, SLC2A5, LOC124900192, C1QTNF9B,
LMNTD2, WNT16, SYT15, MSANTD5, CCDC187, DRC5, OR56B2, ETDC, SPEGNB, PRRT1B, TRIM75, IQCN, DEFB131B, CFAP97D1, H2BC3, SPATA46, MROH5, CCDC42, WNT9B, FCGR2A, C3orf80, TNFRSF18, NXPE1, TLE6, GGT5,
PLCXD2, POMC, COX7A1, FAM3D, USH1G, LIX1, ZIC4, GPR85, PABPC1L2A, PPP2CA, VCX3A, UTS2, CCR8, RASAL3, MYH11, TLR2, CACNA1S, ING5, ACR, TAS2R50, RHAG, APOL6, ANKS4B, CYP26B1, MS4A2,
TCF21, CMPK2, ACSM1, PCDHA13, MFNG, MMP12, ANGPTL7, OPN1SW, IFITM10, HSD11B1, ANXA1, SLC34A2, CLCNKA, PRSS55, VWA3A, TBXA2R, FAM209A, TMSB4X, EDN1, CLEC4D, RTBDN, TRADD, GOLGA6C, PCDHGA8, SEMG1,
SULT2B1, HSF4, CMTM2, ZP2, CLEC7A, EBF2, SERPINA5, TMEM139, KLK4, MMP13, PHOX2A, ETV2, HAND1, SLC22A6, CHRNA10, TMEM132C, CYP4A22, TAF7L, RNASE6, CNR1, WNT4, GNRHR, TMCO5A, ATOH7, CYP26A1,
CORO6, PTGS2, GALR3, CPLX1, MAP3K2, PFKFB1, NYX, CSDC2, NR5A1, DMRT1, DNAH8, TBX1, SIRPD, DNAH1, TCN1, KCNA1, LPA, MEPE, HIGD1B, CD22, HPGDS, PRG2, DKK2, NLRP9, STRIP1,
C3orf18, AKR1B15, TLR3, NOMO1, SLC2A3, PCDHB5, TBX10, LOC122539214, ADAM11, CLDN6, TMC5, TRPM2, HRAS, PIK3C3, MADCAM1, PNMA2, PSMG2, HTATSF1, PXDN, PPFIBP2, MATCAP1, PLEKHA3, HGSNAT, ARHGEF40, CARNMT1,
FAT1, KDM2A, ABHD12, AMBRA1, FMC1, CYB561A3, EFHC1, SRSF5, ALG6, DHRS4, BRD2, DYRK1A, FARP2, MGAT5, GRHL1, SNRPD2, FSBP, ABI3BP, TUBB3, CPXM1, GABRB3, MAD2L2, SIK3, CD24, SEPTIN9,
NRXN2, HCFC1R1, SORCS3, RND1, SPPL2A, GJA1, ZNF273

Decreased expression (139):
IL18, TEP1, USP19, TRPM6, KIF20A, FAT2, NME8, CHRM5, IFI16, CPNE5, MAFA, CD38, ACOT9, TMEM82, CYP2F1, TRAF3IP3, NTAN1, LPAR5, SPRTN, CYP2J2, ATG3, GDNF, SGCG, TAOK2, AADACL3,
LYNX1, SERF1B, AMD1, BAAT, ATP8B4, HPCAL4, SLC26A7, S100A1, L3HYPDH, SLC39A10, MYO1B, MRPL21, TMC2, SLC16A3, CLK2, GJC3, NRIP2, VSIG1, CNTD1, TNIK, DHFR, BAZ1A, RBM20, USP18, BGN,
PLCD1, ARCN1, GIPC3, NOTCH4, GFY, SELENOV, GBX1, TEKT2, ZDHHC22, UGT3A2, ZYX, PPP2CB, SV2A, CDKL2, LYG1, GRK7, WDR44, SCX, TRIM54, RNF182, AFAP1L1, CDH15, PILRB, HADH, RBM4B,
CHEK1, FAM110A, MLH3, SEMA5A, ENPP4, LRRC75B, GNB4, GALK2, YBX1, POPDC1, DCDC1, CDC6, STRIP2, CAAP1, SETDB2, TRPC5, ANKS1B, RELT, SEMA4B, IDH3A, SPART, NFS1, PPP1R14A, PSAT1, NT5C3A,
TOMM70, BRIX1, KCNN2, INCENP, TMEM125, SUN2, EPDR1, SLC29A4, IGFBP6, CDC16, ELP1, MPV17L2, ARL8A, MAPK3, FKBP3, COL4A2, ZDHHC19, SCGB2B2, SLC2A1, POU2F1, ITIH2, H2BC17, APOBEC2, KLRD1, POMGNT1,
GOLIM4, CHPF, KCNK6, FAM177A1, MAPKAPK3, B3GALT1, PRKCSH, PSMA6, NPIPB5, SMIM30, SH2D4A, CORO1B, CRKL, GCAT
